# Lipoic acid_NCI-H1792

Organism: Homo sapiens
Source: Harmonizome dataset Tahoe Therapeutics Tahoe 100M Perturbation Atlas
Set type: drug perturbation
Association: gene-drug perturbation associations by differential expression of gene following drug perturbation
Measurement: gene expression by RNA-seq

Lipoic acid perturbation in NCI-H1792 cell line (Tahoe Therapeutics)

Increased expression (100):
- AKAP12 (A-kinase anchoring protein 12)
- CD55 (CD55 molecule (Cromer blood group))
- HIVEP2 (HIVEP zinc finger 2)
- ABTB2 (ankyrin repeat and BTB domain containing 2)
- SIPA1L1 (signal induced proliferation associated 1 like 1)
- MYC (MYC proto-oncogene, bHLH transcription factor)
- CD44 (CD44 molecule (IN blood group))
- NAV2 (neuron navigator 2)
- HIPK2 (homeodomain interacting protein kinase 2)
- IGFBP3 (insulin like growth factor binding protein 3)
- GRB10 (growth factor receptor bound protein 10)
- VIM (vimentin)
- SMAD3 (SMAD family member 3)
- TGM2 (transglutaminase 2)
- ANKRD28 (ankyrin repeat domain 28)
- LOX (lysyl oxidase)
- RHCG (Rh family C glycoprotein)
- PALM2AKAP2 (PALM2 and AKAP2 fusion)
- ZBTB38 (zinc finger and BTB domain containing 38)
- ATP2B1 (ATPase plasma membrane Ca2+ transporting 1)
- FTH1 (ferritin heavy chain 1)
- HSP90B1 (heat shock protein 90 beta family member 1)
- LDHA (lactate dehydrogenase A)
- EHBP1 (EH domain binding protein 1)
- VEGFA (vascular endothelial growth factor A)
- ZC3H12C (zinc finger CCCH-type containing 12C)
- PPFIBP1 (PPFIB scaffold protein 1)
- GAREM1 (GRB2 associated regulator of MAPK1 subtype 1)
- LOXL2 (lysyl oxidase like 2)
- NTN4 (netrin 4)
- UTRN (utrophin)
- NR3C1 (nuclear receptor subfamily 3 group C member 1)
- ITGA2 (integrin subunit alpha 2)
- NFATC2 (nuclear factor of activated T cells 2)
- LHFPL2 (LHFPL tetraspan subfamily member 2)
- FN1 (fibronectin 1)
- FER (FER tyrosine kinase)
- RFFL (ring finger and FYVE like domain containing E3 ubiquitin protein ligase)
- EEF1A1 (eukaryotic translation elongation factor 1 alpha 1)
- EEF2 (eukaryotic translation elongation factor 2)
- IL1R1 (interleukin 1 receptor type 1)
- BACE2 (beta-secretase 2)
- BNIP3 (BCL2 interacting protein 3)
- MYO10 (myosin X)
- OPTN (optineurin)
- ECE1 (endothelin converting enzyme 1)
- PARP14 (poly(ADP-ribose) polymerase family member 14)
- IRAK2 (interleukin 1 receptor associated kinase 2)
- ZEB2 (zinc finger E-box binding homeobox 2)
- TNFAIP3 (TNF alpha induced protein 3)
- SYAP1 (synapse associated protein 1)
- B2M (beta-2-microglobulin)
- AKAP9 (A-kinase anchoring protein 9)
- HSP90AA1 (heat shock protein 90 alpha family class A member 1)
- MACF1 (microtubule actin crosslinking factor 1)
- KIAA1217 (KIAA1217)
- LAMC1 (laminin subunit gamma 1)
- KSR1 (kinase suppressor of ras 1)
- RAD51B (RAD51 paralog B)
- CADPS2 (calcium dependent secretion activator 2)
- DOCK4 (dedicator of cytokinesis 4)
- ABL2 (ABL proto-oncogene 2, non-receptor tyrosine kinase)
- FAM107B (family with sequence similarity 107 member B)
- HDAC9 (histone deacetylase 9)
- SRRM2 (serine/arginine repetitive matrix 2)
- SLC7A2 (solute carrier family 7 member 2)
- CEP250 (centrosomal protein 250)
- TNIP1 (TNFAIP3 interacting protein 1)
- NCOR2 (nuclear receptor corepressor 2)
- ARHGAP26 (Rho GTPase activating protein 26)
- AHI1 (Abelson helper integration site 1)
- EGFR (epidermal growth factor receptor)
- PMEPA1 (prostate transmembrane protein, androgen induced 1)
- GFPT2 (glutamine--fructose-6-phosphate transaminase 2)
- ATF7 (activating transcription factor 7)
- PHLDA1 (pleckstrin homology like domain family A member 1)
- DCBLD2 (discoidin, CUB and LCCL domain containing 2)
- SH3KBP1 (SH3 domain containing kinase binding protein 1)
- MIPOL1 (mirror-image polydactyly 1)
- IL6ST (interleukin 6 cytokine family signal transducer)
- ANGPTL4 (angiopoietin like 4)
- RND3 (Rho family GTPase 3)
- SFTPA2 (surfactant protein A2)
- VEGFC (vascular endothelial growth factor C)
- SVIL (supervillin)
- SEPTIN9 (septin 9)
- NFE2L1 (NFE2 like bZIP transcription factor 1)
- LGALS12 (galectin 12)
- LRRC49 (leucine rich repeat containing 49)
- ANKRD36 (ankyrin repeat domain 36)
- SERPINE2 (serpin family E member 2)
- KYNU (kynureninase)
- PODXL (podocalyxin like)
- PPP1R15A (protein phosphatase 1 regulatory subunit 15A)
- MAGI2 (membrane associated guanylate kinase, WW and PDZ domain containing 2)
- BIRC3 (baculoviral IAP repeat containing 3)
- DST (dystonin)
- WWOX (WW domain containing oxidoreductase)
- EIF4G3 (eukaryotic translation initiation factor 4 gamma 3)
- DNMBP (dynamin binding protein)

Decreased expression (100):
PDE4D, SDK1, NAMPT, TMSB10, GPC6, PSD3, CDH13, RICTOR, UBR5, PTPN12, USP34, AGAP1, DPYD, KMT2C, GLCCI1, CXCL8, RABGEF1, FTL, ITPR1, HSPA5, APBB2, ADAMTS6, DDIT3, HIF1A, NPC1,
NCOA7, MECOM, HMGA2, TPT1, CDK14, PRELID2, FAM20C, OGA, MTSS1, STAT1, ZNF804A, GAPDH, TAS2R14, RBMS3, RBM39, MT2A, ETV6, BIRC6, FUT8, UBA6, RASSF8, IER3, SRGAP1, TBC1D22A, HNRNPA2B1,
OSMR, PTGS2, NLK, ITGBL1, HDAC4, DIAPH2, VCL, PAFAH1B1, NEK7, SETD5, ANK3, DLG1, CUX1, MSRB3, EDIL3, CNOT2, GNAS, MRPS6, SPRED2, GPRC5A, COL7A1, NFAT5, CFAP20DC, PTMA, COL12A1,
RBMS1, ANKRD12, PLCB1, PRRC2C, RBPJ, ITGB1, NPEPPS, COXFA4L3, PIK3C2A, TRPS1, EFCAB13, NRG1, SOX4, TMEM263, ELF2, NF1, CAMK1D, PTGIS, RPS21, MMP14, SSBP2, SOS2, FOXP1, MARCHF6, STC1
